Cell-essential genes in KYSE-30
Homo sapiens, BioGRID ORCS

To identify gene hits at an FDR < 0.05, ORCS estimated FDRs for the CERES Avana dataset using customized gold-standard positive and negative sets of genes. The custom positive set included genes essential in at least 90% of cell lines in both the CERES Avana dataset (PMID:29083409) and the 10 lines included in Bertomeu et al. (PMID:29038160). The custom negative set included genes essential in zero cell lines from one of the two datasets and in <=10% of the other dataset.

Cells: KYSE-30 (Esophageal Squamous Cell Carcinoma Cell Line)
Setup: Timecourse, 21 Days
Phenotype: cell proliferation
Library: Avana (CRISPRn, knockout, Cas9)
Format: Pool, negative selection
Genes scored: 17670
Analysis: CERES
Hit criterion: Score.2 (FDR) < 0.05
Study: Meyers RM (2017), PMID 29083409

Hits (1986):
RAN EIF2S1 SNRPD1 SS18L2 YRDC UTP4 MASTL POLR2L TBC1D3C PSMD14 PSMA6 SNRNP200 CCT3 DTYMK PSMB3 SMU1 CDC123 EEF2 WDR82 PSMD7 PHF5A CDK7 SF3A1 DYNLRB1 WDR43
VCP PSMB5 CDK1 CDC16 VPS25 KIF11 MYC PSMA1 PAFAH1B1 DPAGT1 PSMA3 KPNB1 TRMT112 ANKLE2 SARS1 FARSB GINS2 MAK16 POLR3H POLR3A RPL12 RRM1 POLR2J RUVBL1 CCT4
DNAJC17 INTS11 DONSON ESPL1 CHAF1B PELP1 PRPF19 AIRIM HNRNPK TUBB CDC27 SEC13 UTP15 DBR1 YARS1 RRM2 ACTR1A MED11 PRPF8 RPL18 LRR1 CDC45 TXNL4A KARS1 POLD3
NOP58 SRSF2 DHDDS CIAO1 LSM2 POLR1C SNRPF XAB2 BUB3 TIMELESS NUDT21 ATP6V1F RPS11 RPL23 RPL37 POP5 RACK1 RPL4 CSNK2B SF3A2 ETF1 NEDD8 PPWD1 PRC1 RRP12
CHEK1 OSGEP SNRPA1 RPLP2 IMP4 PRPF31 POLR2E RPS20 DTL PDRG1 RSL24D1 SOD1 XPO1 PSMB6 TAMM41 SNRPB LYRM4 POLR1A RPS13 SF1 RPL11 DHX37 AARS1 TARS1 WEE1
NIP7 PCNA TOP2A SDE2 RPS6 EIF3A SPC24 TRNT1 RPL27 SNRPD2 NARS1 SFPQ CDCA8 COPA PFDN2 RCC1 ELL RPS29 LTO1 PUF60 ATP6V1B2 RNGTT RAD51 TSR1 POLR2B
NOL10 ARL2 PSMB4 UBE2M DDB1 MAD2L2 ATP6V0C NEDD1 SBNO1 RPL14 SCAP POLR3K MVK RPS16 RPP21 POLR2I AFG2B NCAPG MIS18A SAE1 WDR18 DDX49 PAK1IP1 CCND1 PWP2
XRCC6 RBM22 GUK1 WDR12 NELFB SUPT6H RFC3 SBDS RBM8A URB1 CHMP6 GGPS1 THAP1 PLK1 RPL3 DDX55 RPS9 CLNS1A TIMM10 MMS22L PSMA7 ANAPC11 ERH RFC2 SF3B4
RPL9 RPL19 PSMA2 SNAPC5 ATP2A2 ZPR1 RUVBL2 HSPA9 PPP1R7 FAU BUD31 RABGGTA ABCE1 RPA1 METTL16 CCNA2 PSMG4 ATP1A1 CDC23 COPB1 SF3B3 GINS1 DNM2 NUP85 RPL32
DDX56 CNOT3 MCM5 DDX10 POLR2A TANGO6 EIF2B3 POLR3B CDC5L SNRPE SEPHS2 SRBD1 NCAPD3 TRRAP POLE2 NOL6 TCP1 EXOSC8 BRF2 NCBP2 RPL8 RNPC3 SNU13 HEATR1 TRAIP
DDX54 SNAPC1 LUC7L3 NOC3L PSMD4 NCAPH2 UBTF MED30 RPP40 BUB1B ECT2 RPAIN DHX8 RACGAP1 TRIAP1 ALG11 TBC1D3H PSMD6 INTS6 RPS25 GSPT1 AURKB MCM2 COPS6 GPN1
SSU72 SRP14 NAA50 MED8 TINF2 CRCP EIF3G PSMC5 PRPF6 DUT CDCA5 COPB2 ACO2 PSMD3 ISCU CHMP2A TOMM22 RPL37A PDCD11 YJU2 BIRC5 XRCC3 ALDOA GTF2A2 UBL5
LSM8 UBE2N MTBP CENPN RPL27A BUD23 NOL9 RPL24 AK6 CCT2 MTREX GTPBP4 PPA1 TBCB CDAN1 POLR2C CDIPT DHX33 ANAPC4 WDR74 U2AF2 EIF4A1 BYSL SRP54 NUP93
NOP10 RBM14 RPL18A PRIM1 MARS1 TONSL U2AF1 CRKL NOP2 CTPS1 EIF1AD CHCHD4 PRELID1 PCBP2 MRTO4 CDC20 PSMA5 ATP6V0B TUBGCP2 RBM25 SMC2 HARS1 RPS17 CARS1 POLR3F
RPL7 CIAO3 EIF3CL DYNC1I2 NUP43 HYOU1 CSE1L LONP1 SEC61A1 RANGAP1 FBL NFS1 TEN1 ZMAT2 EIF3B SNRNP25 THOC7 POLE INTS3 QARS1 DMAP1 EIF5 ARMC7 LETM1 INTS9
GPN2 NAT10 PRMT1 ECD CDT1 CENATAC RPN1 SRSF3 TRAPPC1 ISY1 RPP30 TUT1 EIF3I UBR4 PRMT5 ELP5 RPL10A WDHD1 IMP3 RAE1 EIF3D CAPZB DPH3 IARS1 DYNC1H1
CTCF ZMAT5 LSM6 HMGCS1 RPL17 PMPCA FNTB PTPN23 RPS15A SEH1L PSMD13 GEMIN5 PSMA4 CRNKL1 SOD2 OIP5 ATP6V1A CPSF3 XRN2 WDR77 POLR2D PRELID3B NUP133 SPOUT1 KIF18A
ELP6 RSL1D1 TBL3 SRSF7 KRR1 ZNHIT2 NAE1 CHD4 CFAP298 RPS3 SNAPC2 SNRPC VARS1 YKT6 INTS1 PIK3C3 PDCD2 WARS1 HINFP DHX15 CTDP1 ORC6 PGD CDC7 USP36
MFAP1 RAD9A DAD1 LSM7 GMPS ADSL POLD1 PSMC3 SNRNP35 SMC3 HNRNPH1 NOC4L MTOR EXOSC6 RPS19 SF3B5 PPP2R1A BMS1 USP5 NCBP1 SAP30BP YARS2 WDR7 SGO1 NUF2
CIAO2B NOB1 FCF1 SHQ1 RFC5 ZNF830 INCENP NLE1 CCT5 RPS24 PPP4C MCM7 PHB1 NAA15 SUPT5H SNF8 ACTL6A PAM16 RPLP0 COPG1 COPS5 SYF2 BORA NIFK NUS1
TRAPPC3 NOP9 SLC39A7 SNAPC3 H3C15 VMA22 GAPDH DCTN5 TAF1C EIF2B2 SACM1L TTC27 RAD51D RPA2 COPS4 KIF23 RBM19 POLR2G NDC80 ALG2 RABGGTB NCAPG2 H2BC11 METTL14 RPL5
RPL7A PPP1R2 CLP1 HNRNPU BRD4 GTF3A ELOB PCBP1 SF3B2 TXN VHL TAF5 PPP1R10 PRPF40A RAD21 RPL31 RCL1 RBBP5 WDR55 CUL1 GARS1 WBP11 WDR5 RPL15 CPSF2
PRPF38B GTF2B HSPE1 CPSF1 ELP3 MMS19 GPN3 ARIH1 COPE UQCRH RPA3 MCM6 MED17 ACTR6 BRIX1 LSM3 CDC42 TAF6 PRPF38A CLTC ARCN1 MDN1 ANAPC2 NOP56 NMD3
SNW1 XRCC2 RPL13 CKAP5 RPAP1 RPS27A EIF3E PSMC1 CCT8 NACA PPAN BOP1 NUP160 FOXD4 GINS4 IK TNPO3 PES1 ZBTB11 RPS8 METTL3 GBF1 FBXO5 SSRP1 COPS3
RBM39 PFDN6 SRRM1 HSPA5 TUBG1 SF3B1 GMPPB WDR75 MVD CDC40 IPO11 POLR2F PSMD1 FDXR RPS15 DHPS RPL26 POLR1B MED26 SLC7A6OS GEMIN6 UTP20 YPEL5 SNRNP27 PSMC6
UTP18 NSMCE3 VPS28 ICE2 CUL2 CWC22 TMA16 DDX41 CENPW EIF4E EIF4A3 RFT1 NOP16 GTF2E1 SNRNP70 CPSF4 CINP STRAP TIMM13 AURKA SON SMG6 PABPN1 CFAP20 GRB2
TLN1 OR4F4 NOL12 DDX42 CDC6 HNRNPM SMARCB1 TBCA RMP64 RPS28 CHERP ACTR2 GTF2H4 MPHOSPH10 SRSF1 ACTR8 DDX18 ATP6V1G1 CDC37 TUBGCP4 CHORDC1 SF3A3 TTI1 MED6 POLR1E
EFTUD2 INTS4 POLA2 SUPT16H HAUS5 TRPM7 TBCC AQP7 CNIH4 NDOR1 HNRNPC GRWD1 CYCS UBE2I MNAT1 NRDE2 RPL35 IPO7 CHAF1A RPP14 CENPK ST20-MTHFS NSMCE1 COPZ1 NUTF2
NRBP1 CCNK PMPCB ALG1 UBA3 TRAPPC8 RPF2 PSMB7 PMF1 IMPDH2 RTCB DCTN6 URI1 AHCTF1 MAD2L1 AFG2A SNRPG PI4KA ELP2 RIOK1 MRE11 PMVK PPP1R11 PKM DNAJC11
SPC25 NUP205 DDX47 CSTF1 PSMB2 WDR3 EPRS1 AHCY TOP3A MED4 MED18 AQR SYMPK ILF3 CCAR1 DCTN3 EEF1A1 RPAP3 PSMG2 SLU7 PGS1 PPP2CA DCPS RPS23 NVL
CDK9 SMARCA4 RRS1 PCF11 ZCRB1 SYS1 UBA2 UPF1 MIS18BP1 RPL38 SRSF11 RPRD1B SART3 GET1 RPL36 MAGOH WDR1 SRP72 JAZF1 PLK4 TRAPPC4 ELP1 PFDN1 NUP98 NUDC
WDR24 NSF DCTN2 PLRG1 POT1 RPN2 COG3 ANAPC1 WNK1 SAP18 SUGT1 SASS6 RNF8 KIN RAC1 SMN2 ANKRD20A2P ZNHIT3 EAF1 GINS3 EP400 CSTF3 EXOSC10 RAD17 IPO13
SRSF10 CCNB1 MCM3 BANF1 SRP68 MOCS3 SNRPD3 DDX24 COPS8 AFG3L2 RPL23A PRPF3 CCDC174 TERF2 HAUS1 DDX11 RRP1 OSTC NPLOC4 HNRNPL KRABD5 EIF2B1 HYPK BRF1 SNIP1
ILF2 TAF8 MTPAP DDX6 POLR2K EFL1 RBM48 POLR1H DDX21 UPF2 MCM4 PSMG3 EXOSC2 AP2M1 UBE2L3 RRP7A MRPS21 GPS1 EXOSC5 DDOST LTV1 ANAPC15 CNOT1 EIF3M TIMM44
TOMM40 PSMD2 ILK PSMC2 NUP88 ENO1 EBNA1BP2 TRAPPC5 RPLP1 KRI1 RBM28 PYROXD1 SMC4 RPE NAPA IARS2 FIS1 EIF3F XPO5 RPS14 DDX51 CHMP4B DDX23 MAT2A TARS2
ALG14 SMG1 CMPK1 POTEG SENP6 ESF1 CTU2 IDH3A TOPBP1 TPX2 TICRR IFITM2 MRPL10 GGTLC2 NMT1 PCID2 ANAPC13 TFRC RBBP6 CACTIN HGS VMA12 ZNF207 EIF5A THOC5
GRPEL1 RPTOR ATR IPO9 RAD51C NUBP2 RIOK2 PAXBP1 BANP EIF2B4 INTS5 RNF168 LARS1 EEFSEC SEC61G RRP9 KTI12 TOMM20 PSMD11 TRAPPC11 SLC35B1 PGAM1 NRF1 ROMO1 DNAAF10
PPP1R8 MED22 TTC4 TSEN2 SNRNP40 TARDBP PPP1R15B RPL6 PAF1 CIAPIN1 RPS3A NUP62 DR1 CDC73 MYBBP1A URB2 PPIL4 ADAT2 RPS18 PHB2 CENPE HSPD1 RPS2 CEBPZ TPI1
ANKRD49 EXOSC3 EXOSC4 CHMP3 WWTR1 SNUPN URM1 GJA3 ANAPC5 RMI1 MARS2 SLC7A5 NFYC TMEM258 HJURP TMED7 USP8 SCFD1 HSCB MBTPS1 HRAS CCNH EARS2 POLR3C EEF1G
PSMG1 TSG101 TSPYL5 NAA20 SKIC8 SPRTN EXOSC1 DDX5 KANSL3 SLC25A3 CTR9 CHMP5 HDAC3 GOSR2 DENR NOP14 ESS2 SMC6 FANCI DDX20 PDAP1 RTF2 SMC5 TELO2 TTI2
UBAP1 MRPL43 GET3 SF3B6 DHX16 DARS1 MCMBP TTK DHODH SNAPC4 TBCD LSM4 NUCLEOLIN LARS2 RPS12 LSG1 KIF14 NPAT TXNL4B FXN RBBP4 CEP43 CHTF8 FAM25G WDR26
PSMD12 NSA2 LAMTOR3 CDK11A DNAJC8 HIRA TTF2 ERCC2 RPAP2 UTP3 POLR3E KCMF1 HEMK2 NCAPD2 SRFBP1 DIS3 KAT8 XRCC5 TAF1B ACTR10 SNRPB2 GNL2 EIF4B MFN2 CTNNBL1
FIP1L1 TOE1 METAP2 SCD COA7 PDCD6 RNMT PPP6C NCAPH BARD1 SUPV3L1 PREB ZNF492 SMG5 TSEN54 EWSR1 TICAM2 ZC3H8 UROD LSM5 DICER1 EEF1B2 ORC1 ATF4 PFDN5
SKP2 GMNN STRIP1 CAD ATP5F1E CENPA WDR25 FARSA FTSJ3 MRPL21 FOXM1 ACIN1 SMNDC1 INTS7 MRPL33 POLR2H THAP11 EIF6 FEN1 AP2S1 PPIL1 RARS1 EMC7 YJU2B VRK1
H2BC13 RGPD6 CWF19L2 GTF3C6 WDR70 RBAK-RBAKDN HSPE1-MOB4 GALP PSMC4 NBAS UFD1 PKMYT1 TUBGCP3 TOP1 IFITM3 EIF4G2 GTF2E2 COASY POLR1F PRPF4 PPIL2 NFYB ZC3H18 ORC5 CHCHD1
TUBA1C GNB1L HAUS6 ZNHIT6 THG1L YBX1 TP53RK SLC2A1 RARS2 RPS19BP1 ZNF559 BCL2L1 LCE1C YEATS4 PWP1 ATRIP PXN VPS51 GEMIN4 NDE1 SAMM50 DOLK MED19 NDUFAB1 FANCG
HAMP ABCF1 RPS5 RBM42 H2BC6 PFN1 STX5 PHKG1 SP2 RPL34 CEP131 UTP25 PHF12 TFIP11 NELFCD ZNF236 PTPN11 VPS41 POLD2 RBMXL1 RAB10 H2BC4 POP1 TIMM9 TUBB8
PPP1CA ETFB SKP1 PSPH LINC03124 HMGN2 PPRC1 KLC2 VIRMA H3C13 RBBP8 EXOSC7 UBA52 NOL7 GTF2H2C BDP1 TPT1 DNAJC9 MRPL16 GFER ARPC4 SETD1A OTOP1 NELFA RRN3
AAMP SLC4A7 H2AX UBE2H CHMP7 TAF10 GTF2H1 TRNAU1AP SART1 NAA25 KRTAP5-7 BUB1 FAM86B1 EPN3 FANCF TEAD1 LENG8 SEPSECS SARS2 THOC1 C9orf78 ERCC3 GTF2A1 OST4 GNL3
NKAPD1 ALG1L1P ZNF574 KNL1 TIPIN CFL1 OR1J1 VPS18 HLA-C PELO TAF7 CCDC86 UBE2C AARS2 USP37 ZFP69B RPL7L1 NHP2 SEM1 UTP11 LRRC37A3 CENPH MRPL53 VPS29 USPL1
SDAD1 ANAPC10 TADA3 PNPT1 SKA3 C3orf38 DSN1 H2BC14 MRPL39 ZNG1B WDR46 PSTK POLR3D SETDB1 CPSF6 PSMD8 SRP9 BAP1 RFWD3 CACNB3 FRG2 PDS5B SNAP23 MRPS23 HARS2
TAF1D CXXC1 TAF2 TEAD3 ZBTB35 H2AC12 VARS2 VPS35 FMC1-LUC7L2 SPCS2 VPS13D CRIPTO RPS21 CNN2 MIS12 GTF3C2 EXOSC9 ZCCHC9 NXF1 SGF29 KAT5 PPIE AGAP6 ACTB TUBGCP6
HUS1 MYBL2 PTBP1 RPIA MLST8 OR1E2 POP7 RTF1 LIN37 BCLAF1 RRP15 VEZT TERF1 KDM8 EGFR RBM17 RAB7A GFM1 EFR3A PLA2G10 DYNLL1 NUP214 ATP5F1D TIMCC AGAP5
SEC16A MAEA SPDL1 NHLRC2 ORC3 ATP6V1E1 DRAP1 DDX1 MTX2 CAP1 PDE4DIP MCM3AP STX18 HSPA14 RPL17-C18orf32 FANCL POLRMT UBE2T TRMT5 NUP153 CHCHD2 WTAP CRLS1 CCDC59 CNOT9
NUP107 DOHH GTF3C1 TPRKB BRIP1 DBF4 GPX4 UFM1 PNKP MRPL57 EIF3H NOLC1 KRT10 PSME1 STX4 INTS8 SDC1 WDR83 EIF2B5 ZSCAN20 NOL11 PPARGC1B TMED2 DNM1L NPHS1
PTCD3 EIF4G1 DDX59 SPATA31A6 CAND1 CMTR1 NSUN4 PRKRA RTTN SDHD MRPS25 PPP1R12A STN1 UNC45A SFSWAP ADRM1 EIF1 ACTR1B TFAP4 NOP53 ING3 SNRNP48 729574 MRPS6 KRTAP5-9
MRPS11 MAU2 PYM1 PHAX TRMT61A BCAR1 CLASRP UTP23 LAMTOR1 MED9 ZNF335 LAMTOR2 ARPC3 MRPL4 FARS2 PRAMEF17 DPH6 ZBTB17 DNAJA3 PNN DDX27 TUBA1B INS RPL28 MRPS12
SERBP1 FANCA MRPL45 SUGP1 RPP38 H2AC13 UTP6 CCDC144A OR1D2 CENPT MRPL38 RPS27 RHEB MYO1H LSM11 SET TMED8 ALG8 YY1 GAR1 TCOF1 SSB USP7 GABPA SDHB
OR4F21 MRPS5 MRPS27 NOM1 DCTN4 FAM32A UBQLN4 CYC1 RRAGC OR7A17 SDHAF2 NUBP1 INO80 MED24 FAAP100 PTPMT1 ICE1 NOTCH2NLA BUD13 CADM4 PNO1 NPIPA1 PPP2R3C FNTA FANCD2
EEF2KMT DCTN1 LSM10 RNPS1 TPP2 REV3L EXOC4 RCC1L METTL1 RTEL1 TTC1 SFR1 SSBP3 GOLGA6A PSG8 MRPL27 STAT5A PRPF39 MED20 TFDP1 DCLRE1B OR2T3 ATP5MF EXOC3 CYFIP1
EMC3 RPF1 MRGBP COPS2 PIK3R4 ZNF763 RBM18 MEPCE WBP1L TBCE TGS1 VMP1 ZFP90 DHX36 XRN1 UMPS SEPTIN14 NGDN SUPT4H1 SEC63 GEMIN7 MED25 GTF3C4 RCOR1 ZNF407
RNASEH2C SLC4A5 MRPS14 CFD GSDMA ELAC2 STIL TNS3 TNNT2 HAUS4 CYP2A13 ZNF468 SRPRA SLC25A10 COX7C OLFML3 OR2M3 FAM133B SURF6 KIF20A PSMB1 GFPT1 VPS37A SRPRB PRDM10
U2SURP SRSF6 SETD2 NUPR2 TRMT6 GOLGA8K SMARCA5 RTRAF EPC2 PRORP RPS7 ODAD1 HCRTR1 CNOT2 CDK2 USP39 MST1 ARFRP1 PDZK1IP1 C19orf53 NUP54 TIMM17A TEX10 RNASEH2A ARHGEF7
TWNK GTF3C5 COG4 EMC1 MRPL15 ATP6V1C1 CCNC H2BC3 NOC2L DCAF15 MED21 CBX1 RBM4 ATL2 NFRKB CIT MRPS24 KRTAP9-4 COX5B DNLZ NOL8 TOR2A NOPCHAP1 SIN3A NUMA1
LSP1 MRPL18 SPDYE1 ERBB3 COX15 MRPL55 CCT6A GYS1 WDR33 AATF SREBF1 TFAM LAMTOR4 PPP4R2 SPCS3 TFB2M COG2 HMGA1 EGLN2 H2AC20 TPR THAP12 PDPK1 NAA35 ATP5F1C
RFK MIOS BHMT2 SRCAP MRPL34 MED28 BCS1L NUCB1 ZNF284 MRPL49 CEP85 YAE1 ACACA ZNF816-ZNF321P TP53BP1 MRPL12 KLHL11 GRAMD1A PF4 POLG2 DIMT1 SDHC CTC1 UBE2D3 BRAT1
KRTAP5-3 GPR17 MRPS10 GARIN5A ATP6V1H BTF3L4 ANKRD17 AKIRIN2 OGDH MCL1 DMRTA2 DDX19A ZNF511 CLPS CCDC144NL ZNF253 CDK6 SCAF1 TKT CWC27 PPA2 PPY RNF20 HAPSTR1 EIF4E2
COX5A DSCR4 STRN ADAR TMEM165 ARGLU1 SLC7A8 UBA5 CHLSN GSTT2B PPME1 DNTTIP2 OR7D4 CWC25 POU5F1B STT3B QRSL1 SRP19 ISG20L2 HMGCR MED7 NDUFS5 USP10 LEMD2 METAP1
CHGA EIF3J GIGYF2 RAD51B MOG ATP6V0D1 GPHRA DAP3 SRRT SPATA31G1 CHRNG HAPLN2 BRCA1 MRPL41 MRPL35 SLC9B1 GTF2H3 TUBA1A VPS33A C1D IFT70A SDHA IYD GRHL2 MED10
PPAN-P2RY11 TSFM MRPS26 ZNF442 TMEM82 CR1L PCYT1A MRPL14 ANKS6 TSEN34 RPL13A PSMD9 ACTG1 BTAF1 CAPRIN1 NBPF3 KLF5 H2AC4 KATNB1 RBM33 NUDT4 KLHDC8A CCT7 RANBP2 VPS72
ZNF676 ADAT3 NCKAP1 H2BC17 LRRC37B TUBGCP5 TRIM37 UBE2S TMEM184A HECTD1 RPL36AL GOLGA6L1 RARRES2 LIN9 GLMN ABT1 SLX9 ZNF506 ERCC4 AASDHPPT MTG2 GCN1 SYT1 HMGB1 SEC61B
ZNF692 RNF14 ZNF317 ZW10 RAC3 RREB1 NBEAL1 EIF2S2 STT3A TUBA3D RPRD2 HSP90B1 DPY19L2 ACHE RUMY2 PIP5K1A COX17 BRCA2 TMX2 H2AC6 ZNG1C RSRC2 DMKN OR5K2 TUBB4B
BRD2 SHOC2 PRKRIP1 PTP4A2 ZNF24 EXOC5 DDN ZNF254 KDM2A NUP35 RFC4 RFFL BAZ1B GTF2F2 CTAGE9 TAF6L UQCRC2 PRSS50 MRPL28 DPPA3 PARN KRTCAP2 CSDE1 UAP1 THOC3
PDCD5 PABIR1 MS4A8 OR2T4 KRTAP4-2 DDA1 TRIR GABPB1 TP73 MRPS18B MED29 RINT1 GTF2H2 CFLAR PTK2 UBC TIMM23 USF2 ZFC3H1 MRPL32 COQ4 OR4S1 EDAR KRTAP10-9 FAAP20
FBLIM1 NELFE SLC1A5 STON1-GTF2A1L UQCRFS1 KCNC3 PPP1CC RPSA CARM1 PCDH1 NAF1 RRP36 STXBP3 CDRT15P3 POM121L12 COMMD3 FAF2 RPL30 MRPS18A OR51I2 UBXN4 NPM1 OR10C1 TBC1D28 OR7A10
PEF1 LMAN2 TAF3 HS6ST1 ARRB1 NOS1AP LAIR1 UGP2 DERL2 EXOC1 WSCD2 BTBD9 ARID3A YME1L1 LST1 CDK12 PFDN4 PRRC2A MED1 TBP PSTPIP1 NUDCD3 UPF3A OR1J4 TADA2B
MRPS2 MEN1 ZNF382 BNIP1 PRAMEF5 LURAP1 ORC4 TRIP6 TEAD4 LCN10 MRPS16 EXOC7 TAF4 SPRR2G SAP130 PTPA OR51E1 MRPS35 OR8K1 TAF12 C1QTNF4 KRTAP5-10 PCNX3 RPL41 SMARCE1
PSD4 GANAB DLG1 MRPS7 GJD4 NPB PGM3 EDC4 FLII MRPL2 E2F6 RRAGA CA5A UFL1 MRPS18C PPP2R5E CHMP1A MRPL40 BHLHA15 PPIA GGNBP2 CPAMD8 DHX35 CTU1 LURAP1L
EXOC2 SLC39A5 NDUFAF8 SUMO2 DIDO1 SMUG1 RBX1 LIG1 ZFP1 RSU1 OR2T5 ATP5F1B ZDHHC17 DCAF4 MRPL20 SULT2B1 DDX19B PRPF18 NSMCE4A RNF123 RABIF ZNF217 INTS14 PC CXCL14
DNAJB6 E4F1 CPNE7 OSBP C8orf33 SPTSSA PPIH KRTAP5-6 PDCD7 SSBP1 DUXA
